CCDC88A
Homo sapiens, CM4AI KOLF21J CRISPRi Gene Perturbation Atlas, Harmonizome

Up-regulated genes (267):
CALML5 OSBPL3 LMNTD1 MED12L ABCA9 RIBC2 NRBP1 H3-7 SCN2B FCN1 GMCL2 KCNA6 MYO7B MESP1 CCDC170 IL37 CT55 RFPL3 PRPF18 TRIM72 POTEI PPP1R3C POU2AF2 VAT1L FRMPD3
GAL3ST2 MAPK8 UPB1 TAS2R19 ELOVL3 PIWIL1 CYP2J2 SCT FOXC1 CALHM3 MYO5B HTR3C CRYGS TMIGD1 TRPM8 PLA2G12B C5AR2 PCDHGB3 WFDC9 SAG AMN MKRN2OS WEE2 DPP3 LCN8
ARL13A LGSN RNASE10 CD5 ACTMAP SPINK14 TRIM31 TSTD2 TRIM14 IL18R1 ZNF565 LPXN SEZ6L TEX11 EVI2A KLK5 PRELP MYO1G DNAAF1 EMP1 NACA2 FRG2C PAM16 MYL4 SPRN
SPMIP9 CDKN2A TEX101 MUC6 DCUN1D4 ZNF714 FAM181B C19orf18 TAF9B LYPLA1 ARID4A SGPP2 PFDN1 GCSAM TMPRSS11F HRH1 C10orf105 IGF2R SLC23A1 RAB24 CCDC63 MAG KLRF1 ANXA10 KLHL41
DESI1 GBX1 TBX20 TRPM5 SLC15A2 BCAM ZNF575 HLA-G DQX1 LAMB4 FOXN4 MAP10 PAQR3 PRRG1 BARX1 KLHL33 LETM1 PGC RBKS OR10G3 SELE CH25H CDC42SE1 NRROS PKHD1L1
NAT16 EMC2 DSPP SSH1 ITGA4 GABRA6 CD27 TMEM121B SLC38A8 RAC2 LHX2 RPL26L1 COL19A1 AMER2 ITGAL EDAR DES CCDC74B SERPINB2 CATSPER3 CFHR4 ADRA2A TRPV3 MYO15B DLG5
PABIR2 SNTN IFT56 TACSTD2 ZNF599 SERPINB10 MYEOV PGA3 EXD1 HIGD2B P2RX6 GSTA1 FAM221B LIPJ SLC6A20 SPAAR SPATA13 LINGO4 ASIC5 LRRC56 MAB21L3 ABCG5 TBC1D10C ZFTA STX1A
UTRN TSPAN1 GSTT4 SOD1 HLF THEMIS CYP2D6 ULBP1 APOBEC3G TENT5D LKAAEAR1 CD8B2 SCIN CD1D FMO2 RUFY1 TMEM275 NMUR2 DEFB134 TAS2R9 SLC35A2 CLDN14 GJD4 FIMP1 SIM2
MRPS28 STAB1 MOB3C FOXO1 PGBDF H1-8 OR51I2 TNFSF15 S1PR1 H3C7 PIM3 OIT3 FBXO40 PTCRA C4orf54 LRRC72 VPREB3 CD52 TRIM38 LRCOL1 WFDC6 TICAM1 PLA2G4B SEC61A2 CD5L
TCP11X2 OSGIN1 PLAUR HK3 P2RY11 CCNC EXOC1 RIF1 GCNT3 LGALS14 BTBD16 EPHB3 MAEL KRT78 ACKR1 PPY CAPSL SIGLEC9 ZNF526 MLC1 AHCYL1 LHX5 GC ABI3BP ATP5MGL
ZMYND15 FAM237A PSMD12 CHST6 NUFIP1 ACSM5 SEMA4G H2BC1 EIF1AD RUNX2 SEC63 MOG IL2RA TUBB8 SPEGNB CIMAP2 ACSM2A
